# Facs Hfscs Total Epidermal GSE76779 5

Organism: Mus musculus
Source: Enrichr library RNAseq Automatic GEO Signatures Mouse
Set type: genes differentially expressed between conditions of a GEO RNA-seq study

Up-regulated or higher (250):
Fzd2, Col4a5, Pcbp4, Dctn1, Gm5931, Dvl1, Ccdc102a, Krt77, Nrtn, Gas6, Pdzrn3, Npnt, Krt80, Eif4a-ps4, Vwa2, Plscr3, Prom2, Slc22a22, Grem1, Dsg1a, Mfap2, Wnt5b, Cxcl14, Trpv4, Mib2,
Nrcam, Txnip, Eml3, Crlf1, Tns2, Minar2, Arhgef40, Fam171b, Efnb1, Nrep, Nfatc1, Rpl30-ps10, Mtmr11, Adamts19, Kifc3, Myh14, Large2, Pkn3, Epb41l4b, Trabd2b, Smad7, Cwh43, Pianp, Lgr4, Ntf3,
Ltbp2, Tnfrsf25, Cd34, Pappa, Arrb1, Lgr6, Gm26992, Srcin1, Chat, Col6a2, Enox1, Smim1, BC034090, Fndc4, Tmem121, Rufy4, Id3, Phyhip, Gpld1, Lmcd1, Galnt15, Mrgprb11-ps, Plxna3, Pi15, Fxr2,
Atp9a, Kank1, Esyt3, Tgm5, Sfrp1, Krt24, Sorbs3, Klhl17, Ddr1, Bgn, Slc22a17, Skint6, Peg3, Tuft1, Gm973, Slc9a2, Slc29a1, Hspa12a, Shisa2, Lgr5, Tmed2b, Adgra3, Ldb1, Eml2, Gm10232,
Dlx2, Crispld1, Zfp185, Col4a4, Hoxb3, Sparc, Gadd45g, Atp2a3, Gigyf1, Cirbp, Sgms2, Efna3, Pdzrn4, Upf1, Raly, Cilp, Ramp1, Ror1, Krt15, U2af2, Ank, Setbp1, Igfbp4, Scrib, Skint9,
Ptk7, Atp8a2, Plch2, Ehmt2, Mertk, Pik3r2, Gm13461, Gfra1, Barx2, Alb, Adcy1, Krt1, Enpp1, Mrgprf, Gm9531, Wdr6, Skint5, Thsd1, Cebpa, Gli1, Ccdc88c, Rnf150, Gm10052, Cdc25b, Arvcf,
Ptn, Bcam, Col4a6, Hmcn1, Dkk3, Tspoap1, GM9747, Crip2, Ctnnd2, Agpat3, Ebf4, Gnb2, Camsap3, Pcdh20, Ccdc136, Ablim3, Apoe, Adcy6, Krtap17-1, Maz, Krt79, Tns1, Col5a1, Scel, Ankrd10,
Id4, Gpr162, Fzd1, Myoc, Dynll2, Gga1, Gsn, Ism1, Col1a1, Slc4a3, Lamb2, Ephb6, Chst11, Prpf40b, Pcsk6, Hopx, Egfl6, Phospho1, Zfp462, Klhl13, Ldlrap1, Il31ra, Brf1, Klc3, Gm29216,
Igfbp5, Col1a2, Fgf1, Gm5537, Wwp2, Arhgef19, Slc12a4, Sema3e, Gm20605, Tmtc1, Ndrg2, Strn4, Fam193b, Hoxd4, Gprasp2, Cdc42bpg, GM11518, Col8a2, Tgm7, Gjb3, Krt10, Frem2, Mindy1, Lhx2, Afdn,
Crip1, Cracdl, Fst, Syt9, Alcam, Kctd17, Gm28438, Tbx1, Col4a1, Vps37d, CAAA01147332.1, Rgl2, Lzts2, Fstl1, Serpinb11, Col6a1, Galnt14, Boc, Calml3, Atp13a2, Cspg4, Camkk1, Clmb, Slc35g1, Ankrd35

Down-regulated or lower (250):
Zc3h12c, Prl2c3, Anxa3, Ptgs2, Polk, Depdc7, Ldha, Clec2f, Abcg2, Snx10, Plscr1, Saa3, Slc7a11, Twf1, Pdlim1, Prl8a9, Slc39a6, Krt16, Gm4332, Ero1a, GM10801, Ets1, Mrpl23-ps1, RP23-41B18.5, Hacd2,
Stmn2, Cd24a, Pgam1, Sprr2d, Htra1, Serpine1, Nab1, Ralb, 1700034J05Rik, Asns, Cript, Snai2, Vegfd, Tmed5, Psat1, C1galt1, Layn, Cln5, Pals2, Vav3, Il1a, Bmpr1b, RP23-145I16.3, Cyp7b1, Cyp51,
Sfxn1, Skint1, Plod2, Larp4, Gpnmb, Pdpn, Eif4e3, Rab32, Acsl4, Ccnt1, Plk2, Porcn, Slc2a1, Stc2, Cpne3, Eif4ebp1, Lgi2, Bcl2l15, Irf1, Sh2d5, Nabp1, Serpinb9, Tmem140, Sox15, Gnai1,
Cpe, Gm11225, Steap2, Agps, Krt6b, Cdkn1a, B3gnt3, Aldh1l2, Mmachc, Glrx, Mycbp, Steap1, Mt2, Fgfbp1, Gm10163, Ly6e, Gm2223, Gm14288, Cpped1, Rab31, BC117090, Mettl4, Stfa1, AW822252, Sprr2a3,
Ptp4a1, Uba6, Dynap, Mmp1b, Golt1b, IL1F9, Gsta4, Ctsh, Ccl8, Samd12, Gsap, Ccl7, Sprr2a1, Gpr35, Slitrk6, Birc3, Prl2c2, Ccng1, Tmem176a, Tnfaip3, Mtrnr2l7, Gm42578, Defb1, Gpr15lg, Elovl7,
Pde4b, Gtpbp4, Pdp2, Nras, Ctcfl, Capns1, Spin1, Slc16a3, Npm1, Mreg, Prl2c5, Il7, Zfp719, Slc16a1, GM21738, Mgst1, Cxcl16, Mmp10, Prxl2a, Ccl2, Il24, Arhgdib, Serpina3i, Nrg1, Fads3,
Nipa2, Ssr3, Psg18, Gm8203, Vsnl1, Gm8186, Sprr2a2, Cpox, Slc6a4, Ces2g, Cdhr1, Stfa3, Adamts1, Adam8, Comt, Rel, GM15662, Tnfaip2, Pgk1, Gm9299, Dipk1a, Samtor, Timm8a1, Map2k1, Niban1,
Alg11, Gapdh, Clec2e, Serpinb1b, BC100530, Snx12, Ptbp3, Fam162a, S100a8, Ctsc, Rap2a, Casp4, GM10719, Jade3, Mpzl2, Tnf, Rsl1d1, Man1a, Slc4a7, Rap1a, Gbp2, Eif2s1, Ifitm3, Slc16a9, Fbxo30,
Gbp6, BC021614, Tslp, Sod2, Ces2f, Il18r1, Sprr1b, Dglucy, Hycc1, Fam43a, Ly6a, Bhlhe40, GM10722, Dnaja1, Mapk6, Egln3, Epgn, Eif1a, Gla, Slc12a2, Gm9845, H2-Q7, Ferry3, Casp8, Snhg11,
B2m, Flrt3, Ly96, GM10800, Sprr1a, Casp12, Mpp7, Rlim, Gm12112, Cth, Nsdhl, Lgals9, Gm21769, Serpinb10, Klf6, Rap2c, Ly6f, Slc5a3, Gm11969, Uprt, Cald1, S100a9, Snap23, Inhba, Skil

Study: GSE76779
